# Manganese (II) Chloride-700 mg/kg in Water-Rat-Liver-5d

Organism: Rattus norvegicus
Source: Enrichr library DrugMatrix
Set type: genes differentially expressed in rat or human cells and tissues after a compound
Resource: https://ntp.niehs.nih.gov/drugmatrix/

Up-regulated or higher (294):
Abcb11 Abcb6 Abcc2 Abcc6 Acaa1b Acads Acox1 Acox2 Acsl1 Adh1c Adh4 Adora3 Adra2b Aif1 Akr1d1 Alad Amacr Anpep Ap2m1 Apcs Apoa2 Apoe Araf Arap1 Arf5
Arhgap8 Asgr2 Tat Atp5mc2 Atp5pb Atp5po Avpr1a Azgp1 Baat Bri3 Bsg Btbd2 C1qb C1qc C4bpa C4bpb Ca5a Calm2 Camk1 Capn15 Cavin3 Ccr5 Cd14 Cd74 Cdc42
Cebpa Ces1c Cfi Chst10 Clcn1 Cldn3 Clec4f Clk4 Col18a1 Copa Copz1 Cox5a Cox7b Cp Cpn1 Cpq Cpt1a Crem Csad Ctdsp1 Cth Ctsc Ctsh Ctss Cyb5a
Cyp1a2 Cyp2a2 Cyp2c11 Cyp2c22 Cyp2e1 Cyp51 Cyp7a1 Dapk1 Dgat2 Dhtkd1 Dio1 Dnase1l3 Dpyd Dusp2 Ebp Echs1 Eci3 Egfr Emc3 Enpp2 Epcam Ephx1 Ephx2 Faap24 Fabp7
Fads1 Fasn Fbxw5 Fcna Fgf2 Fkbp1a Fmo1 Fmo3 Fmo5 Foxa3 Furin Fzd5 Galnt5 Gck Gjb1 Gldc Glmp Glul Glyatl2 Grn Gstm1 Gstp1 Gtf2b Haao Hacl1
Hand1 Herpud1 Hmga2 Hmgcr Hmgcs1 Hoga1 Hp Hpn Hsd17b2 Hsd3b7 Hspb3 Iah1 Ibsp Il6r Inhbe Ip6k1 Irf7 Isca2 Itpa Jade1 Kcnt1 Khk Klf15 Klf9 Pnp
Kmt2b Lamp1 Lamtor1 Lcn2 Lgals3bp LOC120101643 Lsr Mag Maob Map2k5 Mat1a Mgat1 Mgat3 Mlec Mmp2 Mrfap1 Msmo1 Mtarc1 Mtarc2 Mvd Mvk Myh9 Napa Nedd4 Nedd8
Nherf1 Nlgn2 Nop9 Nptxr Nr0b2 Nr1d2 Nsdhl Nudt21 Numb Oas1k Orm1 Osbpl9 Otc P2rx2 P4hb Pah Papss1 Pbld1 Pccb Pcmtd2 Pcsk7 Pde2a Pdia3 Pecr Peli1
Pfdn1 Pgap2 Pgrmc1 Pgrmc2 Pip5k1c Pkdcc Pklr Plac8 Plg Plpp3 Polg2 Polr2i Pon1 Ppm1f Ppp4r3a Prdx4 Prodh2 Prph Psme1 Psme2 Psmg1 Pxmp4 Rack1 Rbp1 Rdh16
RGD1565157 Rheb Rmnd5a Rnh1 Rpl10 Rpl10a Rpl12 Rps15 RT1-Da S100a9 Sc5d Scarb1 Sdcbp Selenbp1 Sephs2 Serpina11 Serpina3m Serpina3n Serping1 Sert1 Slc10a1 Slc22a18 Slc25a10 Slc27a2 Slc2a2
Slc37a4 Slc38a3 Slc6a18 Slco1a1 Slco2b1 Slpi Smad5 Smpd1 Sms Sod1 Son Sparc Sptbn1 Srsf5 Stat2 Stau1 Stk10 SULT1C1 Swi5 Tacr1 Tmbim6 Tmed10 Tmed2 Tmem176a Tmt1a
Tnfrsf9 Tob2 Tpsb2 Tsku Tst Tyrobp Ube2l6 Ubl4a Ugt2b15 Unc5a Urod Usp18 Usp2 Vdac2 Vkorc1 Vps25 Wbp1l Ywhag Zfp354a

Down-regulated or lower (306):
Aadat, Acaa2, Acadm, Acat1, Acly, Acsl4, Adi1, Adtrp, Auh, Ahcy, Akap4, Alb, Aldh3a2, Aldh6a1, Anapc11, Anapc2, Apoa1, Apoa5, Apoc1, Arg1, As3mt, Asic3, Atp5f1a, Atp5f1c, Atp5f1d,
Atp5mc1, Atp5mc3, Atp5mf, Bcap31, Bckdhb, Bkgd, Bmal1, Btf3, C13h1orf115, C18h18orf32, C3, C5h1orf210, Ca3, Ccdc47, Ccl6, Cd302, Cdc50a, Cdh1, Cdo1, Chchd3, Chka, Chpt1, Chtopl1, Churc1, Cideb,
Cisd1, Clpx, Clta, Cmbl, Cmpk1, Cops6, Creld2, Ctsf, Cxxc5, Cyp2c6, Cyp3a18, Cyp3a23-3a1, Cyp3a9, Ddc, Decr1, Dlc1, Uox, Dusp11, Ebpl, Echdc2, Ehhadh, Eif2s2, Enpp1, Enpp3, Etfb,
Ethe1, F10, Fabp1, Farsb, Fbxo9, Fetub, Fgb, Fkbp11, Ftcd, G0s2, Gars1, Gbe1, Gc, Gchfr, Gda, Gdi2, Glod5, Gls2, Gnmt, Grhpr, Grpel1, Gspt1, Gsta2, Gsta3, Gstt3,
Hadh, Hao2, Hebp1, Hhex, Hikeshi, Hmgb1, Hmgn1, Hnrnpk, Hrg, Hsd17b6, HSD3B, Hspa5, Hspa8, Hspe1, Icam1, Immt, Inmt, Insig2, Itih3, Jagn1, Kcna2, Kdelr2, Kmo, Lamtor2, Ldha,
Ldhal1, Lias, Lipc, Lman1, LOC120102456, LOC685548, Luc7l2, Lypla1, Macrod1, Mal2, Manf, Marchf6, Mbl1, Mdh2, Memo1, Mgst1, Micos10, Mif, Mpnd, Mrpl16, Mrpl18, Mrpl43, Mrpl52, Mrps11, Mrps12,
Mrps23, Mrps25, Mrps28, Mrps33, Mrps35, Mrps9, Msrb1, Mtch2, Ndufa3, Ndufa5, Ndufb11, Ndufb7, Ndufb8, Ndufs2, Ndufs7, Ndufv2, Nfe2l2, Ninj1, Nipsnap1, Nme2, Nob1, Nop10, Nr1h3, Nr1h4, Nrep,
Nsun2, Oaf, Osgin1, Pabir1, Pacc1, Park7, Pcbp1, Pck1, Perp, Pgap6, Pgk1, Pigr, Plau, Plbd2, Pnrc1, Pon2, Popdc2, Ppa1, Ppp1r3c, Prdx1, Prodh1, Psma4, Psmb4, Psmb7, Psmd4,
Pxmp2, Rab5if, Rai14, Ran, Rarres2, Rbbp7, Rbis, Rcbtb2, Rdh7, RGD1561181, RGD1563521, Rida, Rnase4, Rnasek, Rnf130, Rpl18, Rpl23, Rpl32, Rpl35a, Rpl39, Rpl6, Rpp14, Rps10, Rps11, Rps17,
Rps19, Rps20, Rps6, Rps8, Rpsa, Rrbp1, Rrp7a, Scp2, Sdf4, Sdhb, Selenof, Selenop, Selenow, Serbp1, Serf2, Serpina10, Serpina3c, Shfl, Shmt2, Sigmar1, Slc25a30, Slc38a4, Slc6a13, Smim14, Snw1,
Sod2, Spon2, Spop, Spp2, Srd5a1, Ssr2, Ssr3, Stac3, Stard10, Sub1, Sult1a1, Sult1e1, Sumo3, Tarbp2, Tardbp, Tars1, Tbca, Tcp1, Tgoln2, Timm13, Timm23, Tln2, Tmed7, Tmed9, Tmem147,
Tmem205, Tmem256, Tmem97, Tpt1, Trappc13, Trir, Tspan12, Tspan31, Ttc1, Ttc13, Tubb4b, Uba2, Ubl3, Ubqln1, Ugdh, Ugp2, Upb1, Uqcc2, Uqcrc2, Uqcrh, Urah, Usp5, Vdac3, Vegfa, Vtn,
Wfdc2, Yipf1, Zc3h15-ps3, Zfand6, Zfp36l1, Zfp598
